Organism: Mus musculus
Source: Enrichr library TF Perturbations Followed by Expression
Set type: genes differentially expressed after knockdown, knockout, mutation or overexpression of the named gene
Resource: http://www.ncbi.nlm.nih.gov/geo/

Up-regulated or higher (261):
Acsl4, Actb, Actn4, ADSS, Agpat4, Aldh9a1, Anapc10, Anln, Anxa2, Anxa5, Ap1s2, Apcdd1, Arf1, Arl6ip1, Asns, Asnsd1, Atp1b1, Atp1b3, Atp5mk, Bex1, Bex3, Bex4, Bmp4, Bnip3, Btg2,
Calm1, Canx, Capn2, Cav1, Cbfb, Ccn2, Ccng1, Cd81, Cd9, Cdc14b, Cdc20, Cdc50b, Cdh1, Cdipt, Cks1b, Cldn7, Clta, Cnih1, Cnn3, Cobll1, Col4a1, Col4a2, Cox4i1, Cpe, Crabp2,
Cst3, Ctbp2, Ctsl, Cyp26a1, Ddah1, Ddit4, Dmkn, Dnmt3b, Dpysl2, Dstn, Dusp1, Dusp16, Dusp6, Egr1, Ehd1, Eid2, Eif3i, Eif4g2, Emp1, Eomes, Epcam, Ero1a, F2r, Fabp5, Fam3c,
Fat1, Fbxw11, Fem1b, Fkbp9, Fn1, Folr1, Gab1, Gapdh, Gcsh, Gja1, Glud1, Gmnn, Gnai3, Gng10, Got1, Gpx1, Gsn, Gsto1, Gyg1, H2az1, H3f3b, Hcfc1r1, Hmgb3, Hmgcs1, Hnrnpul1,
Hsd17b11, Hsd17b12, Hspa1b, Hspa5, Hspb1, Htra1, Id1, Id2, Idh1, Ier3, Ifrd1, Igf2, Itm2a, Itm2b, Itm2c, Ivns1abp, Kcnk6, Kdelr3, Kpna2, Krt19, Ldha, Ldhb, Lgals1, Lgals7, Lonrf1,
M6pr, Mageb16, Manf, MARC2, Marcksl1, Mettl9, Mki67, Mmadhc, Morf4l2, Moxd1, Mpzl2, Mrfap1, Mrps6, Myadm, Mycn, Myl6, Myo18a, Myo1c, Nabp1, Naf1, Nid2, Nipsnap3b, Nlk, NR1I4, Nupr1,
Odc1, Ostc, P4hb, Pacsin2, Pcbd1, Pdcd6, Pdha1, Pdzrn3, Perp, Pfn1, Pgk1, Phlda1, Pigq, Pik3cd, Plac8, Plp2, Pmvk, Pnp, Polr1d, Pou4f2, Ppic, Ppp1cc, Procr, Prom1, Psenen,
Psmd5, Psme2, Ptbp3, Ptgr1, Ptp4a2, Pttg1, Pmp22, Pygl, Qdpr, Rab5a, Rangrf, Rap1a, Rapgef2, Rbbp7, Rbms1, Rcan1, Rdx, Rheb, Rnf128, Rnf7, Rnps1, Rpl19, Rpl23a, Rpl27a, Rpl32,
Rplp1, Rps12, Rps20, Rps21, Rps24, Rps27a, Rps28, Rras2, S100a10, S100a11, S100a6, S100g, Sat1, Sdc4, Selenos, Serpine1, Sfmbt2, Sftpd, Sgk1, Sh3gl3, Slc25a4, Slc2a1, Slc2a3, Slc38a4, Slc5a3,
Smad6, Snap47, Snrpe, Snx2, Snx5, Spcs3, Spint2, Spry2, Sptssa, Sqle, Srsf9, Ssr3, Stard8, Tceal9, Me1, Tfpi, Tjp1, Tm6sf1, Tm9sf2, Tma7, Tmem128, Tmsb4x, Tnks2, Tpi1, Tpm4,
Tsc22d1, Tspan3, Tspan6, Tusc3, Tvp23b, Ubc, Ube2e1, Ugdh, Wdr26, Wdr75, Zfp36l1

Down-regulated or lower (267):
Aard, Abracl, Acadm, Actn3, Actr6, Adgre5, Adsl, Aifm1, Aimp1, Ak2, Ak7, Akap12, Anapc13, Atf1, Atp5mc1, Atp5pd, Atp5pf, Atp6v0d1, Avpi1, Basp1, Bccip, Birc5, Brca2, C1qbp, Cacybp,
Capns1, Casp8ap2, Cbr3, Ccnd1, Cct5, Cd24a, Cdc5l, Cenpv, Cep55, Cfdp1, Cggbp1, Chchd10, Chchd2, Chordc1, Cisd3, Ckb, Cks2, Clpp, Cox7a2, Csrp2, Ctcf, Ctnnb1, Cyc1, Dcaf13, Dennd2c,
Dmrt1, Dnajb6, Dnajc8, Dppa2, Dpy30, Dusp9, Ect2, Edf1, Eed, Eif1, Eif3g, Eif4a1, Eif4e2, Eif4ebp1, Elob, Emg1, Enah, Eras, Erh, Ewsr1, Ezh2, Fau, Fbxo5, Fig4, Fscn1,
Fubp3, G3bp2, Gabpa, Gga2, Gli2, Gpx4, Grn, Gsta4, Gstp1, H2az2, H3f3a, Hax1, Hck, Hexb, Hint1, Hnrnpu, Hprt1, Hsp90ab1, Hspa4, Hspe1, Iars1, Ier2, Ifitm1, Ifitm2, Ifitm3,
Inhbb, Kank2, Kat2b, Kdm3a, Klf10, Klf2, Klf4, L1td1, Lage3, Lap3, Lbr, Lefty1, Lefty2, Lgals3, Lig1, Lrrc34, Lyar, Magoh, Map1lc3b, Mars1, Mat2a, Mcm3ap, Mcm6, Morc1, Mreg,
Mrps28, Msh6, MT2A, Mylpf, Myo10, Nanog, Nars1, Ndufa13, Ndufa5, Ndufa6, Ndufa7, Ndufa9, Ndufb3, Ndufs2, Ndufs5, Ndufs7, Ndufv1, Ndufv3, Ngdn, Nhp2, Nipsnap1, Nme2, Nop10, Nop56, Nop58,
Nr0b1, Nudc, Nup88, Nup93, Ooep, Pald1, Pam16, Park7, Parp2, Pcna, Pcolce2, Pfdn6, Phb2, Phc1, Phlda2, Pin1, Pir, Pno1, Polr1f, Polr2i, Polr2k, Pou5f1, Ppa2, Ppdpf, Ppia,
Prdm14, Prdx6, Psma2, Psma4, Psmb2, Psmb5, Psmb6, Psmb7, Psmc2, Psmd3, Ptges3, Lars1, Pycr2, Ranbp1, Rbmxl1, Rcc2, Rest, Rfc5, Rnf125, Rpa1, Rpl11, Rpl22, Rpl28, Rpl36al, Rpl38,
Rpl41, Rplp2, Rps15, RPS4XP3, Rsl1d1, Sall1, Samm50, Sap30, Sars1, Scpep1, Sdhb, Senp3, Shcbp1, Sirt1, Slc7a3, Slirp, Smim14, Smyd2, Snhg8, Snrpf, Snu13, Sod1, Sod2, Sox2, Srm,
Srp19, Ssr2, Stmn1, Stoml2, Suclg1, Sugt1, Sumo1, Sumo2, Tcea3, Tet2, Tmem160, Tob1, Tomm22, Tomm5, Tsr1, Tuba4a, Twf2, Txndc17, Txnip, U2af1, Uba2, Ube2s, Uba52, Ubr7, Upf3b,
Upp1, Uqcr11, Uri1, Vbp1, Vdac1, Vdac2, Vim, Vps35, Wdr3, Wfdc2, Wsb1, Wtap, Xpnpep1, Xrcc5, Zfp42, Zic5, Znhit6

Gene set: NFATC3 OE MOUSE GSE58960 CREEDSID GENE 1416
Study: GSE58960
